Cell-essential genes in HL-60
Homo sapiens, BioGRID ORCS

Depleted genes were identified at a cutoff of FDR 20% (FDR < 0.2).

Cells: HL-60 (Acute Myeloid Leukemia Cell Line)
Setup: Timecourse, 25 Days
Phenotype: cell proliferation
Library: Human Improved Genome-wide Knockout CRISPR Library (CRISPRn, knockout, Cas9)
Format: Pool, negative selection
Genes scored: 18009
Analysis: MaGeCK
Hit criterion: Score.2 (FDR) < 0.2
Study: Tzelepis K (2016), PMID 27760321

Hits (1278):
RPL13, CENPM, DNM2, CCND3, TPI1, RPS19, PLK1, PSMG4, RPL8, ALG2, UBE2M, MED20, CFL1, SF3B5, EXOSC6, GLRX5, MOCS3, GPN2, DNAJC9, SAE1, PPP2CA, CDC73, ATP6V0D1, FNTB, SNRPD3,
PHB2, NOP58, STK11, RPS3, TINF2, ATP6V0C, PSMB4, INTS11, MFN2, DHX37, CPSF4, POLR2L, RPS23, CCNA2, TAFAZZIN, RPS8, ABCB7, MYC, NIP7, SOD2, EXOSC3, SDAD1, MYB, UBE2I, NPLOC4,
ATP5F1A, H2BC9, PEDS1, GRWD1, IMP3, ACTB, SH3GL1, RPL18, ZBTB35, PUF60, MARS2, NAT10, MRPL57, PAM16, MAX, GTF3C5, CAPZB, IRF2BP2, NAMPT, PSMD11, MYBBP1A, CDC123, GAPDH, WDR74, MED27,
YRDC, DDX20, MCM7, POLR2H, ATP5F1B, EEF2, GPX4, TONSL, KIN, EIF1AX, GTPBP4, ERCC3, TMED10, FARSA, TYMS, RPLP0, CDC23, EXOSC4, CHMP2A, TPT1, UBAP2L, PTPMT1, POP5, RPL11, CDT1,
RPS7, MEPCE, PABPC1, IREB2, CDK1, ARPC4, ROMO1, FANCI, SRSF7, SF3B3, SUPV3L1, TOP3A, THAP11, CDC27, COG8, MAT2A, MYH9, MRGBP, SBDS, AP2M1, ATP6V1A, CDC7, COPS5, ESPL1, NOP56,
FPGS, CYB5B, TXNL4B, RRS1, RPP38, DDOST, RPE, POLR3A, EIF3B, SDHC, EIF5A, RPL36, SNRNP25, RIOK2, RBBP6, TIMM44, CLTC, DDX56, PHAX, LRR1, HDAC3, CTDP1, CPSF3, CLP1, RPL18A,
PCNA, ZPR1, DNLZ, QARS1, MED11, AMD1, RPL15, EIF6, DDX54, TRAPPC1, PRPF38A, MTHFD1, RBM25, MNT, ELAC2, HNRNPL, EIF3J, KANSL2, SUPT16H, MCM5, SF3B4, MCM2, TRIAP1, PRMT5, LSM7,
PAICS, TSR2, PPP4C, UBL5, SRSF1, FDX2, GARS1, HIRA, GART, DUT, EIF2B2, POLR1C, AURKB, RAD51C, WDR77, AARS1, YARS2, NUP88, RAN, DMAP1, SLC25A1, RPA1, GNL3, LETM1, GET3,
SCAP, RACK1, CERS2, RPS24, MRPS35, POLR2E, DTL, WDR70, WDR33, POLR2C, RBBP4, RPL28, SMARCB1, BIRC5, EFL1, HSPA9, RANGAP1, CDK6, LUC7L3, TOPBP1, PSMD3, ERH, MRPL21, ISCA2, BRF1,
RPAP1, CAD, SRSF2, H2AC12, GTF2E2, TUBB, GSPT1, CDC20, H2BC4, SRSF11, TOP2A, MARCHF5, CMPK1, FAU, RBM39, ZRSR2, ARFRP1, GEMIN4, ELL, SS18L2, NUP93, RPS21, GTF2B, EIF4G1, PSMG3,
YY1, ANAPC10, RNASEH2A, RACGAP1, NOP16, RPA3, PRPF19, KIF23, CRCP, GINS2, BCL2, H2AC15, PCYT1A, SYS1, EIF3A, AHCY, FARSB, IARS1, CTU2, MED4, ANKLE2, RAD21, PPAN, RBMX, EPRS1,
RPL10A, POLR3C, PDPK1, WDR18, RPS20, NELFA, H2AC17, SDE2, GATC, PRIM1, CUL3, SBNO1, ELP6, RFC5, PRMT1, ADSL, CSNK1A1, UQCRFS1, RPS9, PGK1, ORC6, RPLP1, PRPF31, INTS9, RBM5,
ELOF1, EIF4A3, WAPL, PICALM, UTP20, PTPA, H2AC14, RPP25L, ECT2, TUT1, STUB1, SFPQ, GMPPB, IMP4, LONP1, SNRPF, CYCS, MARS1, HUS1, LAS1L, GFER, COX4I1, MRPL53, FBXO7, DPH3,
USP39, UBE2J2, NHP2, COASY, ATP5MG, SNAPC3, MRPS25, EXOC5, SF3B6, DOLK, SPC25, LCMT1, ALYREF, NCAPG2, POLR1B, YEATS4, POLR2A, RPS18, HEATR1, CHEK1, PLK4, PPP1R15B, RPL23, LMO2, SMU1,
RPS12, EIF4E, ALAD, EIF3K, PPWD1, TTC1, SACM1L, NOC4L, POLR1F, EIF2B3, PRELID3B, TAF10, MBTPS1, PPCS, DHDDS, BRD2, PPIL2, CDC16, NUDT21, CTPS1, RFC3, EIF3H, NIFK, ZFP36L2, UBE2G2,
MCM3, BANF1, FDXR, CDK9, PPIL4, SPC24, CTDNEP1, DBR1, AP2S1, DDX5, SF1, ERCC2, LIAS, COPA, SLC35B1, NCAPD2, MAK16, ABT1, ATR, THOC2, PRPF4, ECD, TP53RK, RNMT, CCNH,
TTF1, MED18, NPM1, MDN1, RPL6, UQCRC1, SNU13, GMPS, NOL12, PSMD1, PFDN6, MED12, POLR3K, PRELID1, RRM1, PSMC6, RHEB, MED22, DTYMK, PRPF6, TARDBP, HNRNPH1, CCT5, TAF6, SART3,
DPAGT1, F8A3, PCID2, COMMD3, NAA50, SMG6, BPTF, DDX55, RPL27A, EXOSC1, NDOR1, BUD31, RPL37A, MAPKAP1, EIF3D, NMT1, CHMP7, WDR43, RPLP2, KAT8, H2BC6, NCAPH2, TAMM41, ERCC1, LSM4,
MRPL43, SMC1A, SPI1, ZNHIT1, JMJD6, HUWE1, LTO1, CSE1L, COPB2, COX11, ACO2, MRPS11, HYPK, ATP6V0B, PAFAH1B1, ADSS2, COA5, SMG5, RTF2, NUP155, MCM3AP, SRSF3, NOL6, CPSF1, CRNKL1,
MVD, DYNLRB1, AGPAT2, FNTA, VMA21, MED6, METTL14, PHF5A, CENPK, AKIRIN2, USP5, SMC6, TRAPPC5, VCP, ATP6V1G1, RNF168, COPS6, SRP54, GRPEL1, CCNF, MRPS21, OIP5, CENPC, DIMT1, MIS12,
TUBA1C, CENPA, EIF2B4, SUPT5H, UTP6, PSMA5, BAP1, POLR3B, PSMD2, GET4, UBE2D3, THAP3, COA3, DAP3, VMA22, SEC61A1, PSMA3, PPA2, TRIB1, ELP5, CLNS1A, SETD2, SEH1L, RPS6KA1, ACIN1,
YARS1, SRF, CCT6A, MSTO1, SEC13, RPAIN, DHPS, EEFSEC, SPOUT1, POLR2B, TECR, CCT4, POLR3H, RHOA, ENO1, INTS6, CHAF1A, CDC26, ALG14, RPL4, SNRPB, RINT1, UTP4, DHX9, PQBP1,
UBE2L3, ZNF407, CPD, PGAM1, CLTA, PPAT, ATP6AP1, RPL27, TTI2, SLU7, MRPS23, TUFM, DCTN5, SCO2, UROD, RPA2, XAB2, UFD1, EIF1, DDX27, RBM22, MRPL47, MCM6, VPS53, ANAPC2,
RPS29, CTR9, IGBP1, MRPL55, RPL31, TPRKB, DARS1, MRPS14, YJU2, NSL1, NELFCD, AP2A1, SETD1A, RPS11, PSMC4, MRPS34, TIMM10, EIF3I, USP36, CCDC22, WDR36, ARGLU1, ATP5F1D, TCP1, NCAPG,
ANKFY1, TUBG1, INTS5, TRMT112, CIAO1, COQ4, PFDN2, TRMT61A, METTL1, NUP133, CDS2, GNB1L, SNRPA1, NELFB, GTF3C4, BUB3, SPTLC2, NAA20, TTC4, H2BC11, PSMA2, TRAPPC3, METTL3, ITPK1, CKAP5,
FLII, RPS14, ANAPC4, MRPL28, DKC1, ARMC7, AP1G1, KMT2D, POLR2F, ZCCHC9, EP400, PAK1IP1, MCRS1, TEDC2, MRPS18C, SUPT4H1, POLG2, TFB2M, TRRAP, COG3, SAMM50, IBA57, RAD9A, PRR13, AFG2B,
SNRPD2, TUBGCP4, POLR2I, CENATAC, PREB, RTCB, COQ3, GTF2E1, RRP9, GFI1, DYNC1H1, GEMIN8, PSMB2, DHX8, DDX51, PAF1, CDC45, EIF4A1, IMPDH2, MRPS2, ZNF668, RPL3, CSNK2B, SRP19, SMARCD1,
GTF3C1, LIPT2, MED30, RUVBL2, TICRR, TAF12, MED9, EMC2, ATP6V1B2, UNC45A, EXOSC9, MSL2, PTPN23, TRA2B, SCD, LSM11, RSL1D1, LDB1, EFTUD2, NKTR, TFRC, CBFB, XRCC3, MRPL34, COPB1,
THOC3, DENND4A, PSMA7, C10orf88, HMGCS1, HSPA8, DHX33, PSMD6, H2AC7, MED24, CRLS1, NOB1, ATP6V0E1, EMC7, SOD1, CDIN1, BRMS1, RBFA, RPS5, TOMM40, ACTR2, TIMM13, SPCS3, DHX16, MBNL1,
CDC5L, NDUFA13, RUVBL1, MLX, RCL1, SNRNP27, HNRNPA2B1, DDX49, PMF1-BGLAP, KDSR, MRPL38, CAP1, TEN1, GTF2A1, TAF6L, XRCC6, NVL, SYF2, PGM3, SETDB1, ABCE1, GET1, RTN4IP1, MCM4, TOP1,
LAP3, MED28, RBM12, BUD23, TLK2, DHODH, NSA2, WNK1, CCT3, RPS6, POLR3E, MED8, TSLIG3B, WTAP, WDR3, PMVK, CMTR1, MRPS22, XRN2, YTHDF2, THOC5, KIF11, LARS1, ATP5PD, ATP5MF-PTCD1,
NR2C2AP, SAP18, MRPS30, CIAO2B, SNW1, CCT2, SUPT6H, AATF, UFC1, MPHOSPH10, CDCA3, SFSWAP, SRBD1, MED16, TIMM23, DNMT1, GTF3C3, MLST8, TBL3, DHX15, NKAP, MMS22L, ARHGEF35, TFAM, NDUFB7,
PSMD12, TTC27, CDC6, NOP9, SKP1, INTS12, BUB1B, LSM2, SNRPD1, STRADA, H2AC16, HJURP, EIF2S2, PIK3C2A, PDCD7, MRPS26, FTSJ3, CINP, PPP2R3C, NOC2L, RRN3, SMC2, DELE1, PSMB6, SAFB,
ABHD3, DDX42, ELOC, WBP11, RAB14, DNTTIP2, TMX2, PI4KB, RPL26, KANSL1, TAF5, NDUFA11, TMEM50B, MRPL41, SPTSSA, POLR2G, HEMK2, NRAS, RBSN, EIF4G2, ACOT7, UBA52, IGF1R, SNRNP70, SNAPC1,
SPRTN, TBC1D14, BCS1L, BNIP1, COA6, PPIL1, GTF2H3, GGPS1, BECN1, DLD, COPS8, PSMA1, HSPD1, PMF1, INTS3, RPS2, FARS2, RAD51D, DYNC1I2, CCT8, ZWINT, GINS1, H4C12, TMEM164, CNEP1R1,
KTI12, SRP9, MED14, ANAPC11, H2AC18, DGCR8, FIS1, NCOR2, BMS1, DCTN4, RFWD3, FDX1, PSMD8, RBM27, TADA2B, MIS18BP1, SHOC2, HNRNPC, BYSL, CNOT11, NUBP1, RIOK1, NRDE2, CDIPT, RCC1,
KIFBP, VEZT, UXT, RPL5, PFN1, TMED2, MCAT, COX7B, TRAPPC4, RMP64, GCAT, RAB5C, MRPL4, ZEB2, COQ2, GCLC, RPL17, IRF8, RAB10, RIC8A, SMC4, GEMIN5, ANKIB1, AQR, CEBPA,
PITPNB, MRPL46, CPSF6, SCO1, COPE, DEXI, VIRMA, SREBF2, RPP21, EXOSC8, XPO4, SYMPK, LCE5A, COX20, TBCA, PES1, ELP4, SNF8, GTF2A2, UQCRC2, GEMIN7, LYL1, MRPL52, NFE2L3, MBD2,
TRNT1, AARS2, TPR, ABCF2, COPZ1, ENY2, SMARCD2, CNOT3, CFLAR, CCDC32, PRPF8, HARS1, TELO2, WDR5, TOMM22, ZNF574, SLC5A3, CXXC1, NOL10, NDC1, SDHB, RPL30, EIF5, DPH6, CACTIN,
GNAI2, WDHD1, SF3A2, NCBP2, ELP3, ATP2A2, RNF20, NSMCE1, SLC7A5, GTF2H2C, RPL12, PPP1R7, NUBP2, ORC5, PSMA6, CHTOP, ATP6V1E1, RPS16, TXN, SLC3A2, DDX21, PARS2, PPP1CB, PRPF18, DARS2,
NT5C3A, HNRNPD, RPS15A, ARID2, TMEM258, RAB6A, GLMN, NLE1, DDX10, H2AC6, FANCL, ISCU, NDUFAB1, TIMM22, EXOSC2, GDI2, NISCH, SEC63, SETD1B, WDR55, ANKRD65, SRCAP, NOTCH2NLA, CTU1, DLST,
TMEM242, VPS25, SRRT, SRFBP1, MRPL23, RAD17, EXOC2, GAK, POLR1A, TAF2, TUBA1B, MORC2, POLG, VARS2, GPR155, PNPT1, SUGP1, H1-4, MATR3, SLC7A6OS, NDUFB9, RPF2, HNRNPK, PSMC2, U2AF1,
LTV1, MED1, EGR2, TANGO6, YME1L1, INTS1, ACTL6A, WDR1, MRPL19, SMC5, CWC25, UBTF, HSD17B10, POP7, CLSPN, COX6C, URI1, EIF3F, SIRT7, UBA3, PSMB3, RCE1, PRC1, DDX3X, HINFP,
SF3B1, SARNP, ISG20L2, IRS2, DYNLL1, MAD2L2, POT1, SKIC8, COX6B1, H2BC3, ATP13A1, SRSF10, RPS4X, MED23, AIRIM, CDCA2, TRIM28, PRKAB1, KRR1, PWP2, FANCD2, TTC19, NSFL1C, POLD2, PSMB1,
RNF4, STRAP, BUB1, HSPE1, PPP2R2A, DAD1, INTS8, NOP2, DDI2, DDX18, BDP1, RFK, ADAT3, MASTL, URM1, GTF2H2, PREX1, H2BC15, NCAPH, COG1, KPNB1, DIS3, TRIM37, TSEN54, CDK7,
TFAP4, MRPL18, GLB1L, ANAPC1, OTUD5, NAA38, ERCC4, EMC1, INTS7, HGS, PCBP1, POP4, H1-5, MRPS16, GPKOW, TCERG1, ARL2, TIMM17A, ACTR6, MFAP2, GPHRA, PRKAA1, ARIH1, POP1, SYNCRIP,
PWP1, BLTP2, PEX1, SCAF1, PSMC1, TBCB, POM121C, CENPN, PISD, GTPBP8, CMTR2, SYVN1, ACSL4, RABL2A, RASA2, VPS28, BRF2, METTL16, ALG1, DOHH, MCM10, C17orf58, ATP5PB, TIMELESS, ANAPC5,
UTP11, ZNF787, BRIX1, CFAP298, NUP85, AFG2A, VPS29, CIMAP3, SF3A3, PKMYT1, AP1B1, EIF3C, NPAT, PPP1R2, EIF2S1, UBA1, GEMIN6, NXF1, TCF12, H3C13, METAP1, RBM48, CAB39, UBA5, TXNDC15,
RPL13A, GTF2F2, PDE4DIP, COG4, GPR32, NDUFS2, ILF3, POLD1, NOM1, NUF2, SDHA, EXOC8, COX10, SNAPC2, URB2, MTO1, NDUFA2, C2CD2L, DPH2, ATP1B3, MT1B, IARS2, CENPW, VARS1, SF3B2,
RFC4, ELP1, DET1, RAD51, OSGEP, DONSON, UFSP2, GINS3, RMP24, CHMP3, BRD4, PSMG2, KANSL3, RABGGTB, DPY30, ARID1A, OPA1, TSLIG1, PTCD3, NARS1, GATB, IQGAP1, LSM12, ECSIT, TXNL4A,
NAPG, MTG2, EIF4A2, TTF2, LAGE3, DCTN3, GPN3, SLC20A1, LIN52, NUS1, SF3A1, CTCF, SEPHS2, RBM8A, ATXN10, EMC3, PFAS, TUBGCP2, COPS2, MCMBP, PSMD4, MTRF1, CEPT1, RPL14, ING3,
TSEN15, NRBP1, GFUS
